# LJP009 HEPG2 24H-regorafenib-3.33

Organism: Homo sapiens
Source: Enrichr library LINCS L1000 Chem Pert
Set type: genes differentially expressed after treatment with a drug or compound
Resource: https://clue.io/

Up-regulated or higher (84):
- ST6GAL1 (ST6 beta-galactoside alpha-2,6-sialyltransferase 1)
- CEBPA (CCAAT enhancer binding protein alpha)
- FGFR3 (fibroblast growth factor receptor 3)
- ZIC1 (Zic family zinc finger 1)
- SEL1L3 (SEL1L family member 3)
- PRKAR2B (protein kinase cAMP-dependent type II regulatory subunit beta)
- DBI (diazepam binding inhibitor, acyl-CoA binding protein)
- PPP1R3C (protein phosphatase 1 regulatory subunit 3C)
- MME (membrane metalloendopeptidase)
- GSTA4 (glutathione S-transferase alpha 4)
- ACO2 (aconitase 2)
- PTX3 (pentraxin 3)
- PBLD (phenazine biosynthesis like protein domain containing)
- RGS1 (regulator of G protein signaling 1)
- GDPD5 (glycerophosphodiester phosphodiesterase domain containing 5)
- LYPD1 (LY6/PLAUR domain containing 1)
- MINDY1 (MINDY lysine 48 deubiquitinase 1)
- SNHG32 (small nucleolar RNA host gene 32)
- SYNE2 (spectrin repeat containing nuclear envelope protein 2)
- CCDC92 (coiled-coil domain containing 92)
- LSS (lanosterol synthase)
- ACAA1 (acetyl-CoA acyltransferase 1)
- AGT (angiotensinogen)
- PARP2 (poly(ADP-ribose) polymerase 2)
- CCNB1IP1 (cyclin B1 interacting protein 1)
- CHI3L2 (chitinase 3 like 2)
- PDLIM1 (PDZ and LIM domain 1)
- HMGCS1 (3-hydroxy-3-methylglutaryl-CoA synthase 1)
- ERBB2 (erb-b2 receptor tyrosine kinase 2)
- CFB (complement factor B)
- TNFSF10 (TNF superfamily member 10)
- CARMIL1 (capping protein regulator and myosin 1 linker 1)
- QPRT (quinolinate phosphoribosyltransferase)
- SCD (stearoyl-CoA desaturase)
- MCM5 (minichromosome maintenance complex component 5)
- APOE (apolipoprotein E)
- NRIP1 (nuclear receptor interacting protein 1)
- ITGB2 (integrin subunit beta 2)
- CCNG2 (cyclin G2)
- DAPK1 (death associated protein kinase 1)
- IDH2 (isocitrate dehydrogenase (NADP(+)) 2)
- AKR1C1 (aldo-keto reductase family 1 member C1)
- ADH6 (alcohol dehydrogenase 6 (class V))
- MT1M (metallothionein 1M)
- SESN1 (sestrin 1)
- SOX11 (SRY-box transcription factor 11)
- C14orf132 (chromosome 14 open reading frame 132)
- MSMO1 (methylsterol monooxygenase 1)
- FTH1 (ferritin heavy chain 1)
- BEX1 (brain expressed X-linked 1)
- DST (dystonin)
- PDZK1 (PDZ domain containing 1)
- AMACR (alpha-methylacyl-CoA racemase)
- AKR1B1 (aldo-keto reductase family 1 member B)
- SNN (stannin)
- BASP1 (brain abundant membrane attached signal protein 1)
- CES2 (carboxylesterase 2)
- RBKS (ribokinase)
- GPM6A (glycoprotein M6A)
- FADS1 (fatty acid desaturase 1)
- C5 (complement C5)
- FABP1 (fatty acid binding protein 1)
- ALDH4A1 (aldehyde dehydrogenase 4 family member A1)
- BEX3 (brain expressed X-linked 3)
- PNMA2 (PNMA family member 2)
- UGT2B28 (UDP glucuronosyltransferase family 2 member B28)
- CPS1 (carbamoyl-phosphate synthase 1)
- ADH1B (alcohol dehydrogenase 1B (class I), beta polypeptide)
- CAT (catalase)
- TF (transferrin)
- HMGCS2 (3-hydroxy-3-methylglutaryl-CoA synthase 2)
- TMT1A (thiol methyltransferase 1A)
- FABP7 (fatty acid binding protein 7)
- AKR1C3 (aldo-keto reductase family 1 member C3)
- FAH (fumarylacetoacetate hydrolase)
- SLC4A4 (solute carrier family 4 member 4)
- GPER1 (G protein-coupled estrogen receptor 1)
- AKR1C2 (aldo-keto reductase family 1 member C2)
- HMOX1 (heme oxygenase 1)
- ID2 (inhibitor of DNA binding 2)
- EYA2 (EYA transcriptional coactivator and phosphatase 2)
- LMO2 (LIM domain only 2)
- PHGDH (phosphoglycerate dehydrogenase)
- HSDL2 (hydroxysteroid dehydrogenase like 2)

Down-regulated or lower (100):
- FAT1 (FAT atypical cadherin 1)
- SERPINE1 (serpin family E member 1)
- SOX4 (SRY-box transcription factor 4)
- PHLDA1 (pleckstrin homology like domain family A member 1)
- YRDC (yrdC N6-threonylcarbamoyltransferase domain containing)
- ERG (ETS transcription factor ERG)
- RPS11 (ribosomal protein S11)
- DUSP6 (dual specificity phosphatase 6)
- ADAM9 (ADAM metallopeptidase domain 9)
- SINHCAF (SIN3-HDAC complex associated factor)
- EOGT (EGF domain specific O-linked N-acetylglucosamine transferase)
- TFF3 (trefoil factor 3)
- NFE2L3 (NFE2 like bZIP transcription factor 3)
- SLC12A2 (solute carrier family 12 member 2)
- TNFRSF12A (TNF receptor superfamily member 12A)
- TSPAN5 (tetraspanin 5)
- F2RL1 (F2R like trypsin receptor 1)
- HK2 (hexokinase 2)
- IER3 (immediate early response 3)
- MYC (MYC proto-oncogene, bHLH transcription factor)
- FHL2 (four and a half LIM domains 2)
- SLC35F2 (solute carrier family 35 member F2)
- ELK3 (ETS transcription factor ELK3)
- TM4SF1 (transmembrane 4 L six family member 1)
- ADGRF5 (adhesion G protein-coupled receptor F5)
- GLRX (glutaredoxin)
- S100A11 (S100 calcium binding protein A11)
- SLC16A3 (solute carrier family 16 member 3)
- TFF1 (trefoil factor 1)
- FOSL1 (FOS like 1, AP-1 transcription factor subunit)
- CTPS1 (CTP synthase 1)
- HTRA1 (HtrA serine peptidase 1)
- ACKR1 (atypical chemokine receptor 1 (Duffy blood group))
- PAWR (pro-apoptotic WT1 regulator)
- POLR3K (RNA polymerase III subunit K)
- ANXA1 (annexin A1)
- NR2F2 (nuclear receptor subfamily 2 group F member 2)
- PDLIM3 (PDZ and LIM domain 3)
- ASPH (aspartate beta-hydroxylase)
- AMIGO2 (adhesion molecule with Ig like domain 2)
- IGHM (immunoglobulin heavy constant mu)
- RIOX2 (ribosomal oxygenase 2)
- MICAL2 (microtubule associated monooxygenase, calponin and LIM domain containing 2)
- SPTAN1 (spectrin alpha, non-erythrocytic 1)
- EXOSC4 (exosome component 4)
- KRT8 (keratin 8)
- EREG (epiregulin)
- SPRY1 (sprouty RTK signaling antagonist 1)
- SLCO4A1 (solute carrier organic anion transporter family member 4A1)
- CEMIP (cell migration inducing hyaluronidase 1)
- CD55 (CD55 molecule (Cromer blood group))
- EPHA2 (EPH receptor A2)
- AREG (amphiregulin)
- PHLDA2 (pleckstrin homology like domain family A member 2)
- TACC1 (transforming acidic coiled-coil containing protein 1)
- SERPINB1 (serpin family B member 1)
- MYCBP (MYC binding protein)
- CCND2 (cyclin D2)
- CD9 (CD9 molecule)
- RCAN2 (regulator of calcineurin 2)
- NOP16 (NOP16 nucleolar protein)
- RGS4 (regulator of G protein signaling 4)
- CALD1 (caldesmon 1)
- ODC1 (ornithine decarboxylase 1)
- INPP1 (inositol polyphosphate-1-phosphatase)
- FILIP1L (filamin A interacting protein 1 like)
- JAG1 (jagged canonical Notch ligand 1)
- XBP1 (X-box binding protein 1)
- ESR1 (estrogen receptor 1)
- SPRY4 (sprouty RTK signaling antagonist 4)
- CCN2 (cellular communication network factor 2)
- RRS1 (regulator of ribosome synthesis 1)
- CCN1 (cellular communication network factor 1)
- CEMIP2 (cell migration inducing hyaluronidase 2)
- RGS5 (regulator of G protein signaling 5)
- EPCAM (epithelial cell adhesion molecule)
- SFRP4 (secreted frizzled related protein 4)
- SULF1 (sulfatase 1)
- ACTN1 (actinin alpha 1)
- GATA6 (GATA binding protein 6)
- WT1 (WT1 transcription factor)
- KRT18 (keratin 18)
- TGFBR2 (transforming growth factor beta receptor 2)
- PFKP (phosphofructokinase, platelet)
- IGF1 (insulin like growth factor 1)
- THBS1 (thrombospondin 1)
- HES1 (hes family bHLH transcription factor 1)
- MAFF (MAF bZIP transcription factor F)
- AKAP12 (A-kinase anchoring protein 12)
- C7 (complement C7)
- THBS2 (thrombospondin 2)
- PKP2 (plakophilin 2)
- ITPR1 (inositol 1,4,5-trisphosphate receptor type 1)
- CHSY1 (chondroitin sulfate synthase 1)
- ICAM1 (intercellular adhesion molecule 1)
- CXCL9 (C-X-C motif chemokine ligand 9)
- ENC1 (ectodermal-neural cortex 1)
- GYG1 (glycogenin 1)
- CLEC11A (C-type lectin domain containing 11A)
- ACTG2 (actin gamma 2, smooth muscle)
